Organism: Homo sapiens
Source: Enrichr library LINCS L1000 Chem Pert
Set type: genes differentially expressed after treatment with a drug or compound
Resource: https://clue.io/

Up-regulated or higher (47):
ACTR2, ARG1, ASPN, ATP1B1, AZGP1, C6orf62, CEACAM1, CEACAM8, COL1A1, COPA, DDX17, DEFA4, DNMT3A, ESR1, FABP5, GLIPR1, HLA-DQB1, IKZF1, IQGAP1, ITGA6, ITGAM, KLF10, KRT2, LCK, NFATC3,
PBX3, PLEC, PON3, POSTN, PRKCB, PTPRC, RBMS1, RGS4, RPL37A, RPS11, S100A12, SCD, SCGB1D2, SCGB2A2, SCUBE2, SDC2, SHC1, TCFL5, TCTN1, TEX10, TMPO, TRBC1

Down-regulated or lower (40):
ABLIM1 ACTB ADD3 ALDH1A1 AREG CLIC3 CLU DACH1 DGKZ DST EFEMP1 ELF3 FADS3 FGFR3 GDF15 GMDS GOLGA8A GOLGA8B GPNMB GSTM3 ID1 IGFBP7 KAZN KRT13 LUM
MME MSLN NR3C1 PPBP PPP2R3C PTGDS SERPINB6 SLC1A3 SPAG4 SYBU TCEAL9 TMEM47 TPD52L1 TRIM2 WNT5A

Set: LJP009 PC3 24H-VX-745-1.11
